Set: Genes Down-Regulated In Expression In SA01 Vs VUB03 MPCs GSE7177
Species: Mus musculus
Database: Enrichr library HDSigDB Mouse 2021
Study: GSE7177
Set type: gene signatures collected for Huntington's disease research
Resource: https://www.hdinhd.org/

Genes (24):
- Itgb1bp1 (integrin beta 1 binding protein 1)
- Pdha1 (pyruvate dehydrogenase E1 alpha 1)
- Jade3 (jade family PHD finger 3)
- Pdha2 (pyruvate dehydrogenase E1 alpha 2)
- Med14 (mediator complex subunit 14)
- Meg3 (maternally expressed 3)
- Mcts1 (malignant T cell amplified sequence 1)
- Thoc2l (THO complex subunit 2-like)
- Ids (iduronate 2-sulfatase)
- Pja1 (praja ring finger ubiquitin ligase 1)
- Cox7b (cytochrome c oxidase subunit 7B)
- Tab3 (TGF-beta activated kinase 1/MAP3K7 binding protein 3)
- Snap29 (synaptosomal-associated protein 29)
- Gspt2 (G1 to S phase transition 2)
- Brms1l (breast cancer metastasis-suppressor 1-like)
- Pir (pirin)
- Mmgt1 (membrane magnesium transporter 1)
- Tceal8 (transcription elongation factor A (SII)-like 8)
- Magt1 (magnesium transporter 1)
- Rwdd2b (RWD domain containing 2B)
- Ubqln2 (ubiquilin 2)
- Eif1ax (eukaryotic translation initiation factor 1A, X-linked)
- Txlng (taxilin gamma)
- Ttc32 (tetratricopeptide repeat domain 32)
